# Glycyrrhizic Improves Cognitive Levels GSE146239 1

Organism: Mus musculus
Source: Enrichr library RNAseq Automatic GEO Signatures Mouse
Set type: genes differentially expressed between conditions of a GEO RNA-seq study

Up-regulated or higher (250):
Tubgcp6, Pdia4, Cltb, Lrba, Trac, Cd5, Iglc2, H2-Oa, BC094916, Txndc16, Pde3b, Chd1l, Prr5, Hvcn1, Bank1, Gm8369, Gm13835, Znrf2, Ltb, Bach2, Fcmr, Gm8186, Rpl15, Rpl5, Trbc2,
Sir2l1, Uchl3, Ptprcap, Adsl, Mrpl9, Gtf2i, Rpl30-ps9, Gimap7, Donson, Entrep3, Cpm, St8sia6, Fubp1, Cxcr5, Cyp4b1, Nle1, Vbp1, BC003965, Slamf6, Chst10, Gm12346, Hpf1, Cd55, Hfe, Ephx1,
Gimap8, Smc6, Ifi203, Mrps18a, Gfpt1, Nop10, Ube2s, Tmem51, Pcid2, Polr3e, Gimap4, Nsg2, Fam169b, Gm6863, Lck, Trbc1, Adrm1b, Kynu, Churc1, Herc3, Pde7a, Atp5mc1, Lpxn, Eif4a-ps4, Cd8a,
Fkbp3, Gdf11, Thada, Ttpal, Apoc2, Jchain, Heatr3, Pds5a, Dgka, H2-Eb2, Gm10273, Spib, Il9r, Cyp4b1-ps2, Gm28438, Immp1l, Trp53, Cnn3, Gm15429, Ighg2b, Cd79b, Fcrla, Iglc3, Cd19, Skap1,
Fcer2a, Ifi208, Rpl22, Ms4a4b, Plcxd2, Mesd, Manf, Icam2, Mettl16, Smad7, Gm10335, Snrnp48, Thy1, Cog5, Cep68, Hepacam2, Igkc, Adgrg5, Nxpe3, Mzb1, Malt1, Vav2, Bcl11a, Kbtbd11, Fcgrt,
Gpr183, Als2cl, Cd3e, Cct3, Trmt112, Dtx1, Lrrcc1, Grap, Rps18, Cbr1, Mtrex, Igf2r, Zfp318, Cacna1i, Ccr7, Gm12912, Ablim1, Rttn, Il27ra, Ccng1, Trim5, Gpr174, Strbp, Sesn3, Ide,
Ftsj3, Acp5, Ly6d, Cpsf2, Cr2, Rpl30, Myc, Traf1, Parp1, Tcf7, Themis, Eif3e, Ms4a1, Dph1, Acss1, Tagap, Niban3, Dnah8, Fbxl2, Nae1, Rrm2b, Pde4dip, Il7r, Hyou1, Cd83,
Cdk5rap1, Ddx10, Ighg2c, Nudc, Tnfaip3, H2-Ob, Exosc10, Gtpbp4, Mettl3, P2ry10, Gm15542, Cct4, Fkrp, Nhp2, Cd247, Clcf1, Rpl17-ps9, Tmem176a, Mrps33, Igkv10-96, Ifi209, Rps15a-ps7, Sytl1, Dnajc9, Tcof1,
Prepl, Rpl14, Ly9, Cd3g, Lmf1, Gramd2b, Mims1, Pparg, Ppp3cc, Ms4a6b, Ubash3a, Bcl2a1d, Col1a1, Rnaseh2c, Mcoln2, Prpsap2, Cse1l, Npm1, Pglyrp2, Fkbp4, Synj2bp, Hmgn1, Ear2, Trim59, Tnfsf8,
Tmsb10b, Iglv1, Itk, Slc12a7, Zap70, Arl5c, Cxcr3, Pyurf, Rpl12, Cd2, Slc15a2, Cd8b1, Cd69, Riox2, Rrn3, Prps2, Styx-ps, Mndal, Cd27, Det1, Bzw2, Utp11, Vipr1, Polk, Sidt1

Down-regulated or lower (250):
1600014C10Rik, 6430548M08Rik, Abca13, Acp3, Adam8, Adgrb1, Adgrg3, Agap1, Alas1, Aldoc, Ampd3, Ankrd33b, Aplp1, Apobr, Arg2, Arid3a, Arrb2, Asb7, Asprv1, Atg9a, Atp11a, Atp13a2, Atp1a2, Atrnl1, B4galt3,
B4galt6, Bach1, Bak1, BC100530, Bmx, Braf, Bst1, C4b, C5ar1, Cacna1h, Camk2a, Card10, Cask, Casp4, Ccr1, Cd101, Cd14, Cd177, Cd274, Cd300lf, Cd33, Ceacam10, Cebpd, Celsr3, Cers6,
Cfap119, Cfb, Chi3l1, Chil3, Chn1, Ckap4, Clec5a, Cpe, Cplx2, Cpne2, Cpt1a, Crispld2, Csf2ra, Csnk1e, Cstdc4, Cxcr2, Dab2ip, Ddn, Dgat1, Dgat2, Dhrs7, Hrh2, Eepd1, Entpd1, Entpd3,
Fam20c, Fam217b, Fbxl16, Fbxl5, Fbxo31, Fes, Fkbp5, Flot2, Fndc3b, Fosl2, Foxd4, Fpr1, Fpr2, Frmd4b, Furin, Gbp2, Gbp7, Gcnt2, Ggt5, Gm10705, GM14548, Gm42857, Gpr146, Gsr, Hdac4,
Hdc, Hexim1, Cpd, Hp, Hpcal4, Hsd17b14, Ifit3, Ifitm6, Igf1r, Il18bp, Il1b, Il1r2, Il1rap, Inpp4a, Iqsec1, Irf1, Irgm1, Irgm2, Kif1a, Kif5a, Klf10, Klf9, Klhl2, Ksr1, Lcn2,
Lilrb4b, Lipg, Lpcat2, Lrg1, Lrp12, Lrrc17, Ltbr, Ly6a2, Ly6g, Map2, Map3k9, Map7d1, Mapk13, Mcmdc2, Mctp2, Mgam, Mgst1, Mmp25, Mmp8, Mmp9, Mtss2, Mtus1, Mvp, Mxd1, Myadm,
Ndrg4, Ngp, Nt5c2, Numb, Oas2, P2ry13, P2ry2, Padi4, Palm, Pde1b, Peli2, Pgd, Pglyrp1, Pip5k1c, Pira1, Pla2g7, Plin2, Ppp1r3b, Ppp1r3d, Pram1, Prkab1, Proser2, Ptafr, Ptgds, Ptrhd1,
Pxn, Pygl, Rab11fip1, Rai2, Rbm47, Retnlg, Rflnb, Rlf, Rnd1, Rnf24, Rogdi, Rpl17-ps5, Rtp4, S100a11, S100a6, Sbno2, Scnn1a, Sema6b, Sla, Serpina3f, Sesn2, Sfxn5, Sipa1l2, Slc12a9, Slc15a3,
Slc17a7, Slc1a2, Slc22a15, Slc40a1, Slc9a1, Slfn4, Slpi, Snai1, Snap25, Snhg11, Socs3, Xdh, Sparcl1, Spint1, Sptbn2, Sqor, Srpk2, St3gal4, Stfa1, Stfa2, Stfa2l1, Svil, Syp, Syt1, Tarm1,
Tbc1d2, Themis2, Timm23, Tlr4, Tmem268, Tnfaip2, Tnfrsf1a, Trem1, Treml6, Trex1, Trpm2, Ttyh1, Ulk1, Upp1, Vcan, Vill, Vsig10l, Wdfy3, Wfdc21, Xpo6, Zbp1, Zfhx3, Zfp652, Zfp715, Zswim4

Study: GSE146239
